# LJP007 HEPG2 24H-HG-9-91-01-10

Organism: Homo sapiens
Source: Enrichr library LINCS L1000 Chem Pert
Set type: genes differentially expressed after treatment with a drug or compound
Resource: https://clue.io/

Up-regulated or higher (48):
ABHD2, ACOT9, AREG, C1RL, CAPN2, CCN1, CRELD2, DPYSL3, DST, DUSP3, DUSP4, DUSP6, FHL2, G0S2, GLRX, GUCY1A1, HTATIP2, INPP1, ITGA6, KCTD12, KLK3, KRT18, LRP10, MAFF, MECOM,
MEIS1, MSLN, MYLK, NIBAN1, NOS3, OAS1, PDLIM5, PHLDA1, PHYH, PLA2G2A, PPARGC1A, SOX4, SQSTM1, STEAP1, THBS1, TLR4, TM4SF1, TNFSF10, TOMM34, VAT1, VDAC1, VNN1, WT1

Down-regulated or lower (45):
TPSAB1, SPP1, UBE2C, DLK1, HMGB2, ID1, ERBB2, HMOX1, DDX3Y, TMEM97, TSPAN7, MCAM, ID2, ID3, SORL1, PPARD, TPSB2, HOPX, CEBPA, EIF1AY, SDC2, NELL2, MAPKAPK3, SKP2, SERPINA1,
PEG3, HES1, TMEM243, DHRS2, GATM, NRCAM, PLK1, FEZ2, MAGEA3, COMT, BEX1, TOP2A, MAP4K4, FGFR3, RPS4Y1, COL1A2, FGFR4, CCNA2, BCAM, IGFBP5
